Organism: Homo sapiens
Source: Harmonizome dataset CM4AI KOLF21J CRISPRi Gene Perturbation Atlas
Set type: gene perturbation
Association: gene-gene perturbation associations by differential expression of gene A following perturbation of gene B
Measurement: gene expression by RNA-seq

Increased expression (261):
SLC5A9, PDF, ZNF396, KLK6, PON1, ZEB1, SLC10A4, EFCAB9, SLC6A12, CLEC3A, CHRD, PCDHB12, PDE7B, POM121L2, LOC114841035, TWIST1, GBX1, NECTIN4, BAIAP3, CFAP119, HES2, EVPL, CIITA, ARSF, SLC39A5,
KCNU1, MPP4, C19orf25, LRG1, DGAT2L6, CCNB3, SGPP2, GSTM5, GJB1, AADACL4, SLC28A2, GNAT3, OLIG2, SULT1A3, SLC39A4, TRAT1, NPIPA8, SPINK14, GALR3, GNRHR, LRRC63, RFX6, ATOH1, HBM, CRYGN,
LGR5, COPZ2, GCKR, CA9, ABCG5, C1orf141, KCNIP3, CLEC14A, OR6A2, CX3CR1, GMNC, SPHK1, SLC35G5, OR9H1, RDH8, HSPA6, OR52E4, ZNF705D, C15orf62, ABCA8, OSTN, ZAR1L, OR2D2, PROC, SLC7A13,
RIOX1, GLYATL1B, H2BW2, TEX55, CBY2, TAFA3, PMIS2, MRM2, CCN3, ARSL, VCX3A, GTSF1, MAP1LC3C, NTRK1, TXLNB, TMEM235, SCG2, CELF6, SPINK4, TRIM15, CRB1, ARL5C, DSG1, ULBP1, CCR3,
CDK5R2, PIWIL3, TBX3, RNF113B, SH3TC2, AWAT1, ADGRG1, UROC1, UGT1A4, FTH1, PCDHGA7, CALML6, TRIM29, LMOD3, TBC1D28, SLC22A24, P2RX2, KLK11, TECRL, MAEL, HLA-E, ZNF596, CHIT1, FGF16, RERGL,
PHOSPHO1, C2CD4B, C17orf107, SLC7A9, CALHM3, CERS3, NXNL1, SLC6A17, OR56A4, OXGR1, SLC52A1, CCL27, LRRC43, TRADD, KCNF1, ART1, MAB21L1, APOH, IL9R, RBM20, GPD1, ZC3H11B, ISLR2, RHOJ, BTBD16,
SERPINB7, IL25, TPRX1, CCDC83, FCER1A, BTG4, FGF6, PANO1, PRKAR2B, SIDT1, RAMP3, NEUROD4, IGLL1, SIGLEC15, MAGED4B, TMPRSS13, NT5C1B, SPNS3, GREM1, LY6G6D, RHAG, ANGPTL3, DNAH8, CFB, OR51I2,
TMEM88, KCNH3, VPS25, TMEM143, KCNAB3, SPRYD3, GNB2, ZNF25, UQCC3, GADD45A, SPRR2F, RPL29, FAM131B, DPH7, HAS3, RAB12, SMOC2, ALDOA, GADD45GIP1, RPS3A, POLD2, TERF2, ABCA1, ZNF317, IAH1,
MB21D2, AMY2B, CLTCL1, KLK3, CFAP74, EEF1A1, EVC2, ZNF835, FSTL4, HPD, LDLRAD2, RPL19, CEP57, RPS23, LDB2, H3-3B, BTF3, ARPC1B, GMPS, NACA, CCDC191, TNPO3, FLVCR1, PRKCG, RPS6KA3,
ARID3B, LEPROTL1, CNPPD1, NUDT16L1, PNMA6A, SARS2, ZNF273, COG8, SEC11A, RPS7, CCDC78, SYBU, LURAP1L, LINC02560, DNAAF19, FGF20, RPP30, FAM186A, GLB1L2, SFTPD, NBPF8, RBM11, CYP2C8, RPL17, CARS2,
KDELR1, RPS27L, ZNF653, BAG5, NAF1, KRAS, RPL18A, DRAM1, ZNF561, DSTYK, UBE2S

Decreased expression (147):
UFSP1, ANKUB1, CNNM1, DACT2, SPON1, TRIM54, AMH, PIWIL2, CPHXL, FPR2, NR4A3, TMEM132D, ANKRD13B, SLC6A2, MC1R, CELF2, ZFP57, CPZ, OR2A42, DIO1, TAS2R19, CA7, SFXN3, DPYS, EPHX4,
LPO, TNMD, UGT1A8, FOXP3, ZNF292, TTLL10, PRRT4, SMTNL1, ASIC4, ABHD15, GRIN3A, ZNF70, F3, C6orf118, GABRR2, LAMB3, KCNK17, EPHA2, GNRH1, DPYD, CERCAM, FHOD3, DNAAF3, PPP4R2, PALS2,
ZNF281, LYRM1, HSH2D, NUP153, PDK1, SCAF1, FANCF, CLDN11, ADCY8, TEAD3, ARFGEF3, HMGN4, BCL9L, STOM, MFSD6L, MATN1, RIPOR1, KLB, CRYGS, NBPF10, STAT5B, ZNF574, NMD3, SRPX, FOXJ3,
SATB2, NAPEPLD, ZC3HAV1, IWS1, EXOC5, MPHOSPH9, PHF12, DEF8, LRAT, HLA-DMB, SPAG4, TUBGCP3, PAPPA2, RUNX1T1, ADAMTS5, RAB33A, MOGAT1, CARMIL3, C12orf42, MAPKAPK2, GOLPH3, ZNF700, ATM, ERCC5, TCP11L1,
DLG2, TMA7, RANBP3, DEDD2, SPATA18, CACHD1, WWP1, ZNF652, P2RY12, DGCR6, KCNA3, FLVCR2, F11, DEGS2, CYGB, ERI2, RPTOR, ERBB3, ZNF875, OPTN, TAF15, MAPK8IP1, C16orf54, OFD1, TRIM72,
TNNC1, DISP2, GGACT, DNAI1, ZWILCH, OTOGL, CCDC88B, TSPYL2, CSAD, CA12, TMX1, PDZD11, B4GALT2, ATXN7L3, RFX7, PLCB3, PGP, IFRD1, LRP1B, FOSL1, ZC4H2, FBXO22

Gene list: ACADVL
acyl-CoA dehydrogenase, very long chain. The protein encoded by this gene is targeted to the inner mitochondrial membrane where it catalyzes the first step of the mitochondrial fatty acid beta-oxidation pathway. This acyl-Coenzyme A dehydrogenase is specific to long-chain and very-long-chain fatty acids. A deficiency in this gene product reduces myocardial fatty acid beta-oxidation and is associated with cardiomyopathy. Alternative splicing results in multiple transcript variants encoding different isoforms. [provided by RefSeq, Jul 2008] (NCBI Entrez Gene Database, 37)
